# A-Vietnam-1203_CIP048_RG3-2004(H5N1)mutPB1-F2del_18Hour_None_GSE43203

Organism: Homo sapiens
Source: Harmonizome dataset GEO Signatures of Differentially Expressed Genes for Viral Infections
Set type: virus perturbation
Association: gene-virus associations by differential expression of gene following viral infection
Measurement: gene expression by microarray

Increased expression (300):
FAM209A, SFTA1P, RAPGEFL1, CDKN1B, ANKRD42, TMA7, ATP2A1, HCLS1, OAS2, FANCB, UBE2Q1, CEACAM1, H2BC5, BOLA3, APOC1, SERTAD4BP, TRIM43, CCL5, DPH5, TMEM217, MYOZ3, CFAP70, BTBD7, NR4A2, IFI44L,
AVIL, RPL30, PNPT1, JAKMIP2, C2orf76, GTSF1, FAM90A1, PMS2P4, LINC00326, RFPL1, CBFB, CXCL10, SEPTIN2, MRPL54, TENT5A, C3orf62, USP18, MCTS1, AMPD1, IFIH1, ALDOC, APOBEC3H, PRM2, LARP4, LST1,
MUCL3, DNAH12, DBNDD1, IFNB1, KIAA0319, TMED5, C5orf24, IFIT2, HSPA6, VCF2, CAMK2N1, NCOA7, NBPF3, CRNDE, ITLN2, CFAP53, STAR, DDX52, ZNF563, PF4, GOLGA6L6, MOSMO, SCML1, EID3, GPCPD1,
GCG, MARVELD2, B2M, GPSM3, HDAC9, FAP, TGM2, RAB2B, ARPC4-TTLL3, SERTAD4-AS1, NETO2, NUBP2, DUX4, KLF4, NEXN-AS1, NBPF11, LZIC, GDF15, NPR2, BTF3, C1orf162, VTI1B, CPT1C, TCF25, ZNF436-AS1,
POTEE, THAP5, USPL1, TOB1, KLRA1P, DMPK, GJA4, TP53TG1, APRG1, PLSCR2, LOC441455, DGUOK, WFIKKN2, NPTX1, PCBD2, TAC3, DUS1L, LOC100506473, ZBP1, FAM171B, MOB1A, TULP3, AIF1L, MX2, RASEF,
TAF3, GTF2IRD2, CALHM6, SAMTOR, ST6GALNAC6, PIK3R1, CDKL3, SLC2A14, RBM27, SOCS4, SSR1, PLA2R1, RPL21, PRRT1, PARP9, MGARP, ID2, TNFSF14, UNC5B, GPM6B, CCDC30, LINC02880, VMA21, TAF1L, ENY2,
LOC100128993, TNFSF15, CRYGS, OSM, WDR35, ZNF91, TMEM9B, HERC5, NME5, SAG, SNX29P2, ZIC5, FGFR1OP2, NEK11, NAA16, B3GALNT2, KRT31, KLK12, TMPRSS11B, ZDHHC7, PPME1, GBP4, RNF141, MEIS3P1, HOXA3,
RGS11, THAP2, FRZB, STOML3, SYCP1, ASAP1-IT1, MT2A, CSF2, KRT9, KIAA1191, TNFRSF10D, EPHA4, ZC3H6, BAX, NR4A3, UBQLNL, BBC3, COMMD1, TMX4, PCLO, POM121, TNFAIP6, ACSM2B, IQCN, RSAD2,
SNRPE, KLRC4, DRAM1, BTC, SKA2, THBS4, RPL15, SERINC4, SIX4, BTN2A1, CECR7, SLC25A23, KRT28, HBEGF, GON7, ACTA1, DNM1P46, TTL, USF2, OASL, ZSCAN4, AFF4, DEF8, SYDE2, CCR7,
RSPH10B, TNF, FGF1, ACYP2, C1orf53, RYBP, RPS13, ITGB5, DIS3, KIR2DS4, SNU13, ERGIC1, PGM5, LOC100287869, SNHG11, LOC100289098, RPS18, DDR2, FMR1, OMA1, RBM12B, RPL10L, FOS, KMO, PPP2R5A,
LOC100130433, GATA3, NXF1, SURF2, MCHR2, ANKRD12, BCAR4, FCGR1BP, ACTR10, NOD2, TRA2B, ZDHHC20, PYGM, CYP4F8, SNCB, MORF4L2, YBEY, C5orf46, CCL17, PON3, CALD1, TRGV5, AGER, CXorf38, NOXRED1,
ZBTB43, COMMD6, PIN4, ACTG2, DUSP6, STRN, CHCHD7, DEFB1, TSTD3P, COL16A1, CFHR4, RRAD, TCF4, KCNA2, GBP7, BCL10, LAG3, ZNF551, ZNF23, MYH3, ATP5MK, RAB3GAP1, HBS1L, KIAA1549, CMSS1

Decreased expression (300):
ISCA2, TBC1D13, PLK2, CDC42EP4, ASB13, CHDH, KIF13B, ZNF195, CMTM3, TGFBI, PPFIBP2, CACNG6, RWDD2A, GLI2, ZBED5, FBXO46, GGA2, SCRN1, ABCF1, TXNL1, PLEKHA5, OIP5, EPB41L4B, SAPCD2, HOOK2,
EYA1, PCYOX1L, PDCL, NCAPD3, GSTM4, THAP6, ZNF567, NUP98, HASPIN, CASP9, SPEN, PLCH1, POLR3B, XBP1, KLHDC2, PLD1, MAP3K6, CBX8, VCL, SNX29, PACSIN1, IQSEC1, LDLRAP1, NF1, SLC38A10,
SESN2, CTDSP1, PHF23, NAPEPLD, KCNN2, MTFP1, SH2B1, VCP, FLNC, CNOT10, TP53BP1, SVIL, CYP24A1, MED7, MON2, KRABD3, LINC03040, CCNB1, CCT4, UBC, CTBP2, TAF15, KRTAP1-1, EDA, TUBB4B,
NSD3, HIBCH, MFNG, SF1, ELAC2, SQLE, B9D2, PHKA1, TCAF2, FLAD1, PEX13, PANK3, EEA1, ERC1, PGBD2, NTN1, FGD3, STOML1, EMG1, SGK2, SDR42E1, ACAD9, ZNF710, LRRC31, ADGRE2,
EVI5L, RECQL5, TMSB4Y, SRSF4, KCNN4, SNPH, CIITA, RUFY1, PURB, ITGA6, F11R, UBN1, PRKAR1B, CRLS1, MRPL46, ARID3B, ELF4, DCBLD1, XPO5, ARL4A, USP35, BCAS3, SPNS2, BOLA1, TMEM231,
AP4B1, PP13439, CBX7, TMLHE, DOK4, PFKFB3, SETD4, HMGCR, EIF3C, PAH, SNX33, ZNF395, SLC9A3-OT1, DYRK3, UBR4, GCN1, HSPA4, CSTF1, KCTD10, BIRC3, LRPAP1, DIP2B, RASSF7, NUDT11, DAAM1,
NUP85, FBXW7, GIT2, INTS9, SYCP2, ZNF624, LOC440434, CBS, WDR5B, DVL2, ANKRD30BP2, SLC38A9, NUDT4, PEAK1, DCAF4, USF3, ZNF365, ACVR2B, ADCY7, PEX26, LARP6, SLC40A1, DEPDC5, PAFAH1B1, ECT2,
EXOC7, PIAS1, CRACDL, BTG1, MTMR14, GRN, NAGS, CEP170, ESRP2, SUPT6H, SOCS7, RASA4, HERC2P2, EXOSC7, KLHDC3, COPS2, ESYT1, NMRAL2P, ZBTB39, MYO3B, PRIM2, ITGAV, SLCO3A1, CENPF, LGALS8,
WBP4, VIM, MED23, DDX28, STX1A, ARF6, ZSWIM5, NR2F2, TAX1BP1, PTRH2, HSPD1, ELF1, TLR6, EXOC6, ACO1, MOCS3, RCAN1, MBD6, KCTD5, PHLDA1, ATP1A3, TUBGCP6, LDHA, UBQLN1, TUBA1C,
RASAL1, MIMS1, ZNF548, POGK, DISC1, HMGB2, COPA, RPP38, TEFM, MBD1, PPOX, ABTB2, ZXDC, NSUN5P2, OR6Y1, DSG3, CYRIA, IST1, MAGED2, DVL1, AP1M1, ZNF282, IRF8, PPT2, DESI1,
UPF1, FBXO21, LEO1, NFE2L3, OXGR1, UFL1, TRIM32, PRIM1, TP53RK, AGPAT4, RABGGTB, NOMO1, EPRS1, RGMA, FEM1B, CSNK1D, RAB37, SMYD4, LINC02693, LASP1, BTN3A2, WDHD1, PNMA3, ZNF93, RTTN,
EFNA3, NEK9, CDAN1, CLK3, KLHL9, RAB30, CD44, ARHGEF18, MYADM, PTCD3, RMND1, TFG, STEAP1, MARCHF3, TBCD, WDR3, PLEKHM1, RNF8, ZNF26, AIMP2, RHBDF2, PRKAB2, RAPGEF1, KLHL12, IL4I1

Study: GSE43203
Link: http://www.ncbi.nlm.nih.gov/geo/query/acc.cgi?acc=GSE43203
